Budesonide_Hs 766T
Homo sapiens, Harmonizome dataset Tahoe Therapeutics Tahoe 100M Perturbation Atlas

Budesonide perturbation in Hs 766T cell line (Tahoe Therapeutics)

Set type: drug perturbation
Association: gene-drug perturbation associations by differential expression of gene following drug perturbation
Measurement: gene expression by RNA-seq

Increased expression (100):
MT2A FKBP5 TXNIP AHNAK MT1X KRT6A POTEF PHLDB2 ZMYND8 ESYT2 NIBAN2 CAPRIN2 SERPINE1 FLNB TGM2 ATP1A4 TMSB10 BCL2L1 SHC1 TRIO ZFP36L1 EZR ITGB4 H1-0 ABLIM3
TNS4 AKAP13 ZFHX3 VCL ITGA5 PID1 LAMB1 SLCO4A1 GPRC5A FTH1 NAMPT GLUL EFNA5 HMGA2 FGD4 EGR1 PTPN1 YAP1 LAMA5 IRS2 MCL1 HIPK2 NRCAM ZHX3 TBC1D8
SCNN1A ERGIC1 SIPA1L1 DOCK5 MT1E PLEC NDRG1 GRID1 RREB1 TANC2 ERRFI1 FN1 RTN4 IRAK3 FMNL2 ALCAM JPH2 BCL9L SASH1 MLKL PTPN12 EPS8 CAVIN2 PARP4 KRT17
HIVEP2 DDIT4 BIRC3 PER1 PHF20 RBM39 CDKL5 ABLIM2 ELL2 COBLL1 CLMB GSN SOD2 ETS1 SKI B4GALT1 ITGA10 AGTPBP1 NAV2 PTPN14 UBE2E2 AFAP1L1 ZBTB38 JARID2 ATP2B4

Decreased expression (100):
- TIMP3 (TIMP metallopeptidase inhibitor 3)
- CD55 (CD55 molecule (Cromer blood group))
- IL1RAPL1 (interleukin 1 receptor accessory protein like 1)
- CD44 (CD44 molecule (IN blood group))
- B2M (beta-2-microglobulin)
- SLC35F3 (solute carrier family 35 member F3)
- ITGA6 (integrin subunit alpha 6)
- PTMA (prothymosin alpha)
- DPYD (dihydropyrimidine dehydrogenase)
- ST3GAL6 (ST3 beta-galactoside alpha-2,3-sialyltransferase 6)
- CLU (clusterin)
- EXT1 (exostosin glycosyltransferase 1)
- STC1 (stanniocalcin 1)
- MEF2A (myocyte enhancer factor 2A)
- ASPH (aspartate beta-hydroxylase)
- SULF1 (sulfatase 1)
- ITGA2 (integrin subunit alpha 2)
- ADAMTS16 (ADAM metallopeptidase with thrombospondin type 1 motif 16)
- RAI14 (retinoic acid induced 14)
- ATP1B1 (ATPase Na+/K+ transporting subunit beta 1)
- TMSB4X (thymosin beta 4 X-linked)
- TPT1 (tumor protein, translationally-controlled 1)
- KCNMA1 (potassium calcium-activated channel subfamily M alpha 1)
- HSP90AA1 (heat shock protein 90 alpha family class A member 1)
- HERC4 (HECT and RLD domain containing E3 ubiquitin protein ligase 4)
- NRIP1 (nuclear receptor interacting protein 1)
- KIAA1217 (KIAA1217)
- MTSS1 (MTSS I-BAR domain containing 1)
- HSPA5 (heat shock protein family A (Hsp70) member 5)
- DST (dystonin)
- SAMD9 (sterile alpha motif domain containing 9)
- PODXL (podocalyxin like)
- HLA-B (major histocompatibility complex, class I, B)
- DOK5 (docking protein 5)
- MBNL1 (muscleblind like splicing regulator 1)
- AOPEP (aminopeptidase O (putative))
- SULF2 (sulfatase 2)
- PRSS23 (serine protease 23)
- RPS8 (ribosomal protein S8)
- SLC5A3 (solute carrier family 5 member 3)
- LRRFIP1 (LRR binding FLII interacting protein 1)
- RPS6 (ribosomal protein S6)
- MACF1 (microtubule actin crosslinking factor 1)
- MECOM (MDS1 and EVI1 complex locus)
- ZC3HAV1 (zinc finger CCCH-type containing, antiviral 1)
- NRG1 (neuregulin 1)
- SQSTM1 (sequestosome 1)
- ENO1 (enolase 1)
- ZEB1 (zinc finger E-box binding homeobox 1)
- GRB10 (growth factor receptor bound protein 10)
- NFAT5 (nuclear factor of activated T cells 5)
- DDX60L (DExD/H-box 60 like)
- FUT8 (fucosyltransferase 8)
- CANX (calnexin)
- HIVEP3 (HIVEP zinc finger 3)
- CDH11 (cadherin 11)
- KTN1 (kinectin 1)
- CAV1 (caveolin 1)
- JMJD1C (jumonji domain containing 1C)
- MARCKS (myristoylated alanine rich protein kinase C substrate)
- PALM2AKAP2 (PALM2 and AKAP2 fusion)
- LAMC2 (laminin subunit gamma 2)
- CAPN2 (calpain 2)
- RICTOR (RPTOR independent companion of MTOR complex 2)
- LMNA (lamin A/C)
- CDK6 (cyclin dependent kinase 6)
- ADAMTS6 (ADAM metallopeptidase with thrombospondin type 1 motif 6)
- YWHAB (tyrosine 3-monooxygenase/tryptophan 5-monooxygenase activation protein beta)
- HSP90B1 (heat shock protein 90 beta family member 1)
- ECE1 (endothelin converting enzyme 1)
- PLS3 (plastin 3)
- NFATC2 (nuclear factor of activated T cells 2)
- LMO7 (LIM domain 7)
- HLA-E (major histocompatibility complex, class I, E)
- EPB41L1 (erythrocyte membrane protein band 4.1 like 1)
- IFITM1 (interferon induced transmembrane protein 1)
- RIGI (RNA sensor RIG-I)
- SYNJ2 (synaptojanin 2)
- DSTN (destrin, actin depolymerizing factor)
- HDAC9 (histone deacetylase 9)
- KCNK1 (potassium two pore domain channel subfamily K member 1)
- BRIP1 (BRCA1 interacting DNA helicase 1)
- PARP14 (poly(ADP-ribose) polymerase family member 14)
- HSP90AB1 (heat shock protein 90 alpha family class B member 1)
- RPS13 (ribosomal protein S13)
- ARPC5 (actin related protein 2/3 complex subunit 5)
- MYO10 (myosin X)
- SCD (stearoyl-CoA desaturase)
- PSD3 (pleckstrin and Sec7 domain containing 3)
- RPS21 (ribosomal protein S21)
- PDLIM5 (PDZ and LIM domain 5)
- CAMK2D (calcium/calmodulin dependent protein kinase II delta)
- CEMIP (cell migration inducing hyaluronidase 1)
- ABI3BP (ABI family member 3 binding protein)
- FRMD5 (FERM domain containing 5)
- IFIT2 (interferon induced protein with tetratricopeptide repeats 2)
- DNAJA1 (DnaJ heat shock protein family (Hsp40) member A1)
- IFIT3 (interferon induced protein with tetratricopeptide repeats 3)
- SMAD3 (SMAD family member 3)
- PKM (pyruvate kinase M1/2)
